Azathioprine-20 mg/kg in Corn Oil-Rat-Bone marrow-3d
Rattus norvegicus, Enrichr library DrugMatrix

Set type: genes differentially expressed in rat or human cells and tissues after a compound
Resource: https://ntp.niehs.nih.gov/drugmatrix/

Up-regulated or higher (298):
Acaa2, Acsl4, Actl6a, Adss2, Ahcy, Aif1, Amfr, Ankmy2, Ankrd13c, Anxa1, Ap1s2, Apoa1, ARD1, Arrb2, Atic, Atp5f1a, Atp5mc3, Atp5pb, Atp6ap2, Atp6v0b, Atp6v1a, Babam2, Bach1, Baz1b, Bkgd,
Bnip3l, Bri3, Btbd1, Btf3, C1h11orf98, C1qa, C1qb, C1qbp, C1qc, Canx, Cbx5, Ccl6, Cd44, Cd53, Cd63, Cd74, Cdc42, Cdc42bpa, Cdc42ep3, Cdh1, Ceacam1, Cebpd, Chst10, Chst12, Churc1,
Cib1, Cisd1, Clec4a3, Clic2, Cln6, Clp1, Cndp1, Cnn2, Col4a1, Cops4, Cotl1, Cstb, Ctdsp1, Ctla2a, Ctsf, Cul3, Cxcl12, Dctpp1, Ddx27, Dennd5a, Diaph1, Dnaja2, Dnpep, Dpp7, Dync1i2,
Eef1b2, Eif3h, Emc6, Emg1, Ermp1, Esd, Ethe1, Exosc7, F5, Fam98a, Farsb, Fbl, Fbxo9, Fcf1, Fcgrt, Fcna, Fcnb, Fgl2, Fip1l1, Fkbp11, Flna, Fntb, Fos, Fzd2, G0s2,
Gadd45a, Gda, Glul, Golga7, Gpnmb, Gpsm3, Gstp1, Gusb, Hacd2, Hbs1l, Hcfc1r1, Hdgfl2, HIAT1, Hmgn1, Hmox1, Hopx, Hp, Hprt1, Hspa5, Hspa8, Hspe1, Icam2, Ift172, Ikzf5, Il1b,
Immt, Inpp5f, Ipo7, Isyna1, Itm2c, Khk, Pnp, Lamtor2, Lamtor4, Larp4b, Lcp1, Ldha, Ldhal1, Lgals3, Lgals3bp, Lilrb4, LOC100912041, LOC685548, Lrg1, Lsm5, Lsp1, Lyar, Lyl1, Maf, Manba,
Mdh2, Mgmt, Micos10, Mif, Mknk1, Mkrn1, Morc3, Mrpl10, Mrpl16, Mrpl17, Mrpl28, Mrps12, Mrps25, Mrps33, Mrps35, Mrps7, Msrb1, Mta2, Myadm, Nap1l4, Ncln, Ndufa5, Ndufb11, Ndufb5, Nipsnap3a,
Nkg7, Nme1, Nme2, Notch2, Npc2, Nsun2, Nup93, Pan3, Papss1, Pcbp1, Pfdn1, Pfdn5, Pgk1, Pglyrp1, Phb2, Plbd1, Plbd2, Plcd1, Polr2i, Pop7, Popdc2, Ppa1, Prdx1, Prkra, Prps1,
Prr13, Psma4, Psma6, Psmb10, Psmc1, Psmd2, Psme2, Psmg1, Ptdss1, Ptpn18, Pycard, Pygo2, Pyroxd2, Rab11a, Rab38, Rab5if, Racgap1, Ran, Rassf5, Rbbp6, Rbis, Rbm3, RGD1563521, Rgs2, Rnaset2,
Rnf130, Rnps1, Rpl21, Rpl23, Rpl35a, Rpl39, Rpl6, Rps10, Rps20, Rps5, RT1-Da, RT1-DMb, Rtl8a, S100a9, Samm50, Scoc, Sdf2l1, Sdf4, Sdhb, Selenof, Selenop, Septin1, Septin9, Sf3b2, Sft2d1,
Sh3bgrl3, Skap2, Slc38a3, Slc40a1, Smap2, Smc3, Sms, Snrnp40, Snw1, Snx3, Sparcl1, Spats2, Srd5a3, Srgn, Ssr2, Stat3, Stt3b, Sub1, Sumo3, Tacr1, Tagln2, Taldo1, Tceal8, Tcp1, Tmcc2,
Tmem134, Tmem147, Tmem256, Tnc, Tomm22, Tpp1, Trappc2, Triobp, Tspan3, Txn1, Tyrobp, Uba2, Ube2f, Ubl3, Uqcrc2, Usp2, Usp5, Vdac2, Vps29, Vsir, Wdr83os, Zfand6, Zfp36

Down-regulated or lower (302):
Abcb10, Abi1, Abtb1, Acp5, Adora3, Adprs, Akap12, Akt2, Alad, Alas2, Alox15, Arhgap45, Arhgdib, Arl4a, Arl5c, Arl6ip5, Asns, Atp1b3, Atp5mc1, Atp5mc2, Atp5mf, Bcas2, Blk, Bloc1s2, Bpgm,
Bsdc1, Bst1, Btg2, C17h6orf62-ps1, Ca2, Calm2, Capn15, Ccng1, Ccnl1, Cd320, Cd36, Cd37, Cd48, Cdc25b, Cdip1, Cdkn2c, Cdkn3, Cdr2, Cenpt, Cfl1, Chd3, Chtop, Clk4, Cltc, Clybl,
Cmpk2, Cmtm7, Cnp, Cog2, Col10a1, Col9a2, Copb2, Cox5a, Cox7b, Creg1, Csrp1, Ctbp1, Ctcf, Ctsd, Ctsh, Cyb561a3, Cyp2c22, Dalrd3, Dapk1, Dazap1, Deaf1, Dek, Dlgap5, Dnmt1, Dohh,
Dpp4, Dstn, Dus1l, Dynll1, Ebf1, Eef2, Eif2s1, Eif3a, Eif5, Emb, Exoc3l4, Faap24, Fam111a, Fbxw5, Fcmr, Fem1b, Fgf9, Fnbp4, Fth1, Furin, Gclc, Gclm, Ghdc, Glcci1, Gmfg,
Gsta2, Gypc, H1f0, H2ax, H2az2, Hal, Hck, Hemgn, Hipk1, Hmbs, Hmga2, Hmgb2, Hmgn3, Hnrnpa1, Hnrnpf, Hnrnpm, Hp1bp3, Hrg, Ifit1, Ifrd2, Igfbp5, Il2rg, Incenp, Ip6k1, Irak1,
Irf7, Isca1, Jkamp, Jtb, Katnbl1, Kcna2, Kcnn4, Kel, Kif15, Kifc1, Kntc1, Lbr, Lcn2, Lig1, Lig4, Lmo4, LOC100125365, LOC366772, Lrba, Map3k12, Map4k3, Mcm4, Memo1, Mgat1, Mgst1,
Mki67, Mmp14, Mmp2, Mpp1, Mpst, Mrps5, Msl2, Mxd3, Myh9, Ncapd2, Ncaph2, Ncoa3, Ndel1, Nedd4l, Nfe2, Nisch, Nlgn2, Nmnat3, Nop53, Numa1, Nup210, Nxt1, Ogt, Ostf1, Otud3,
P4hb, Pabir1, Padi3, Pcna, Pecr, Pgap6, Phospho1, Pkib, Pklr, Plac8, Plcl2, Pld2, Pom121, Ppp1cb, Ppp1cc, Ppp1r15a, Prdx2, Prelid1, Prf1, Prg2, Prph, Psmb3, Ptp4a3, Pts, Rab27a,
Rack1, Rai14, Raly, Rb1, Rbbp7, Rbm10, Rbm39, Rbm8a, Rec114, Resf1, RGD1561181, RGD1564906, RGD1565157, Rhoc, Rnf10, Rpia, Rpl10, Rpl10a, Rpl12, Rpl32, Rps11, Rps15, Rps17, Rps3a, Rps6,
Rps8, Rpsa, Rrp7a, Rsad2, S100a4, Sbk1, Scn4a, Selenoh, Sephs1, Septin5, Serf2, Serpina3m, Serpini2, Setd1a, Sfpq, Shmt2, Sit1, Slc16a1, Slc30a9, Slc35b4, Slc3a2, Slc4a1, Slc6a18, Sltm, Smad5,
Smco4, Snrpel1, Sparc, Spon2, Sptbn1, Srsf5, Ssx2ip, Stat2, Stmn1, Stmp1, Stradb, Stx1b, Syvn1, Tbce, Tcp11l2, Tfrc, Thpol1, Tk1, Tmed2, Tmem131l, Tmem14c, Tmpo, Top1, Tprg1l, Tpt1,
Trak2, Trir, Tspan8, Tuba1b, Txnip, Ube2b, Ube2j2, Ubqln4, Ucp2, Urah, Urod, Use1, Uso1, Usp33, Vim, Vps51, Wbp2, Wipf1, Xpo1, Xpo7, Ybx3, Ypel3, Ypel4, Zbtb7a, Zfp36l1,
Zfx, Zranb3
